Organism: Homo sapiens
Source: Enrichr library HDSigDB Human 2021
Set type: gene signatures collected for Huntington's disease research
Resource: https://www.hdinhd.org/

Genes (46):
- DCK (deoxycytidine kinase)
- LYPLA1 (lysophospholipase 1)
- MED25 (mediator complex subunit 25)
- NADSYN1 (NAD synthetase 1)
- FOXP1 (forkhead box P1)
- CNKSR3 (CNKSR family member 3)
- ZBTB48 (zinc finger and BTB domain containing 48)
- TMEM234 (transmembrane protein 234)
- TRA2A (transformer 2 alpha homolog)
- KLF9 (KLF transcription factor 9)
- RAD21 (RAD21 cohesin complex component)
- ASPSCR1 (ASPSCR1 tether for SLC2A4, UBX domain containing)
- ACADVL (acyl-CoA dehydrogenase very long chain)
- FLAD1 (flavin adenine dinucleotide synthetase 1)
- LZTR1 (leucine zipper like post translational regulator 1)
- VASP (vasodilator stimulated phosphoprotein)
- TAOK1 (TAO kinase 1)
- RCN3 (reticulocalbin 3)
- LRCH3 (leucine rich repeats and calponin homology domain containing 3)
- EPC1 (enhancer of polycomb 1)
- RNF123 (ring finger protein 123)
- CELF6 (CUGBP Elav-like family member 6)
- GAR1 (GAR1 ribonucleoprotein)
- ZGPAT (zinc finger CCCH-type and G-patch domain containing)
- RIPK3 (receptor interacting serine/threonine kinase 3)
- TMEM175 (transmembrane protein 175)
- MBD6 (methyl-CpG binding domain protein 6)
- EXOC7 (exocyst complex component 7)
- ATP13A1 (ATPase 13A1)
- NBR1 (NBR1 autophagy cargo receptor)
- DAZAP2 (DAZ associated protein 2)
- ITPR1 (inositol 1,4,5-trisphosphate receptor type 1)
- HNRNPA3 (heterogeneous nuclear ribonucleoprotein A3)
- VEZF1 (vascular endothelial zinc finger 1)
- NUFIP2 (nuclear FMR1 interacting protein 2)
- CCDC71 (coiled-coil domain containing 71)
- TAF15 (TATA-box binding protein associated factor 15)
- SARS2 (seryl-tRNA synthetase 2, mitochondrial)
- AGO2 (argonaute RISC catalytic component 2)
- ETS1 (ETS proto-oncogene 1, transcription factor)
- RASSF5 (Ras association domain family member 5)
- LBH (LBH regulator of Wnt signaling pathway)
- NAA10 (N-alpha-acetyltransferase 10, NatA catalytic subunit)
- SPIN1 (spindlin 1)
- ALG3 (ALG3 alpha-1,3- mannosyltransferase)
- SFMBT2 (Scm like with four mbt domains 2)

Gene list: Genes Changed In HDACi 9B Treated Vs Untreated Friedreich Ataxia Patient Blood Cells GSE30933
Study: GSE30933
